Organism: Homo sapiens
Source: Enrichr library HDSigDB Human 2021
Set type: gene signatures collected for Huntington's disease research
Resource: https://www.hdinhd.org/

Genes (291):
LNX1, MT2A, DIO3, NCF1C, HORMAD2, HSPH1, CCDC110, ADAMTS15, PTCH2, DDIT4L, ACTR5, MGAT4A, RGS6, SIK1, ANKRD34A, ARRDC2, MYBPHL, RNF144B, DNAJA4, CPN1, TFEC, WSCD2, RNF139, TSC22D3, ASTN1,
MBOAT7, SLC7A5, CA14, BCL11A, CCDC125, CTDSPL, WBP1L, TIPARP, TRIB2, DEDD2, MC1R, CASTOR1, KCTD7, SLC24A4, F10, STC2, PRSS43P, HSPA1L, GCNT1, ERCC5, BHLHA9, PLXNA2, HSPA1B, PODXL, IRF6,
MORC3, RAB33A, ZFYVE16, STC1, DRC11L, ZFP36, HSPE1, SRARP, TYRP1, CNPY4, ADORA2B, POLR2M, SEMA6B, FCGR2A, CNKSR3, PYHIN1, SLC25A25, SFTPB, TNK2, VSIG2, ARID3B, AFF1, AHSA2P, KCNK1, LAMP5,
FHIP2A, DENND3, WNT1, OPN5, NLE1, CIMAP1D, HSPB1, HHIPL1, TPH1, CEBPD, NT5DC1, DNAJA1, IL10RB, RIN3, ATOH8, CCL15, ATP2C1, ACVR1B, FOXN2, CLCA1, GCOM1, NFKBIZ, SLC10A6, MUSK, HSP90AA4P,
OSMR, TJP1, GLS2, ARHGAP18, CACNB4, SNRK, ELL2, NLRP1, PER1, PTMS, INTS6L, ABI3BP, PDE4D, ENC1, ZNF827, HDC, LIN7A, HSP90AB3P, SLC35A4, ARMC7, MOB3A, GPR141, A4GALT, FGFR3, MT1X,
DRC12, NEDD4L, NOS2, SIX4, HSP90AB1, FAAP100, HSPD1, BAG3, MYCT1, SPSB1, MNDA, TMED8, HMOX1, MMP11, BCL2L1, SCAI, TMEM252, ADGRG1, NR4A3, MYO16, SAMD5, ZNF503, P4HA1, CCL23, CXCR1,
MN1, YPEL2, KCTD11, DNAJB6, LRRC58, NXPE2, USP2, ANGPT2, GRAMD1B, LCT, E2F7, ALMS1, DLX3, CTTNBP2NL, CXCR2, SDC1, MCF2L, ARRDC3, DDIT4, TINAGL1, NOCT, ADARB1, STIP1, MAP3K1, AOX1,
HSPA4L, CALR4P, AMPD2, FCGR2C, ARHGAP29, FCGR2B, FOXO1, SH2B3, AGAP2, TSPAN2, SLC37A2, SEMA7A, HSPA1A, KLF15, MYCN, SERTAD4, SLC1A1, SIX5, RBM42, SOX15, CEBPB, SLC9A1, NCF1, TENT5B, KLHL5,
LRRC8A, STARD3, TMEM229B, CAV2, SOX4, S1PR1, OVOL1, PID1, IL1R1, KLHL38, GADD45A, CROCC, PALM2AKAP2, PIM3, CXXC5, GADD45G, PNMT, MYZAP, SCAMP3, TOB2, STPG2, ERRFI1, SCN2B, HOXB6, SIN3A,
KLHL4, NCF1B, DNAJB1, FOXF1, KCNA5, MIDN, UNC45B, DCLRE1B, TRPM4, LRCH1, ACER2, RAPGEF5, FAM167A, SWT1, OPRL1, SLC25A33, SLC22A4, EXD2, SLC30A2, FAM107A, NR1I3, SORBS3, MAP3K6, AQP2, SLC43A3,
MAFF, TGM2, NUDT18, HSP90AA1, SLC5A3, BTBD16, ALDH1B1, APBB3, SERPINB1, UCP3, TMC4, NFKBIA, LPIN3, PPP1R3C, PRICKLE3, GFI1, CPNE3, PLS1, USP54, KDR, ARL4D, KCNG1, TUBGCP4, IRF8, PAWR,
XPNPEP3, VGLL4, UMODL1, PEX26, TMEM33, ZNF606, ZNF474, RAB3IL1, ABI3, QTGAL, RCOR3, IL11RA, SASH1, SLC7A8, ARHGAP25, SYNJ2

Gene set: Genes Changed Upon Heat Shock In Quadriceps Of WT Mice GSE95602
Study: GSE95602
